Organism: Mus musculus
Source: KnockTF
Method: differential expression after knockdown or knockout of a transcription factor or cofactor; direction is not given

Most changed genes, in the source's order (500):
Abcb5, Lrrn4, BB557941, Sp140l2, Dcc, Slc14a2, Spz1, Defb13, Sp110, Tpo, Tcstv2c, Ush2a, Tcstv1a, Apol7b, Iqcf1, Kcnk15, Dlgap2, Krt76, Phf11a, Defb15, Sel1l2, AF067061, Apol9a, Sprr3, Apol9b,
Ccdc60, AU019990, Defb35, Prr18, Pou6f2, Or1e1c, Fmo9, Loxhd1, Oas3, Fbxo16, Gm10653, Oas1g, Ifit1, Dema1, Olfm4, Scn1a, Tnfrsf22, Oas1a, Ccser1, Sprr2e, Ifi44, Krt13, Drd3, 4932414J04Rik, Isg15,
Pgcka1, Oas1h, Colgalt2, Chrm3, Slfn10, Krt2, Slamf1, Csrnp3, Epgn, Prelid2, Echdc3, Tlx1, Zswim2, Tmem72, Ric3, Nutm1, Mecom, Oasl2, Cxcl9, 1700049E15Rik, 1700067P10Rik, Lcn9, Tekt1, Lmx1a, Dhtkd1,
Sprr2h, Cxcl10, Tmc5, Sp140, A230108P19Rik, Apol7a, Mplkipl1, Dppa5a, Ifna13, Gm5420, Ccl20, Lce3d, Ear1, Usp18, Amer3, Iqcf3, Pglyrp1, Mir138-1, Try4, Il17a, Insm2, Arhgap8, Dmrtb1, Lpo, Krt4,
Pax9, Epha8, Gm5414, Qtgal, AY512931, Ctf2, Fam169a, Prss40, Nyap2, Trim60, 4930441J16Rik, Akr1d1, Tie1, Sp140l1, Lhx9, Cdkn2a, Mir5106, Acsm1, Cpa2, Vgf, Stfa2, Ccl1, Cartpt, Orm2, Six3,
Gm7609, 5730522E02Rik, Slfn2, Ifi27l2a, Sprr2g, Ulk4, Artn, Tbc1d23, Ryr3, Sprr2d, Cyp4a12b, Cyp4f40, Cysltr2, 2810047C21Rik1, 4932435O22Rik, Gm13238, Tmem132d, Prss50, 2610028E06Rik, Naip1, Serpinb3c, Stox1, Mx1, Gm4285, Scd3,
2610206C17Rik, Oas2, Ribc2, Impg2, AU015836, Lyg1, Dhx58, Acsm4, Crybb1, Spatc1l, Bpifb4, Gm8221, Elavl4, Gm6787, Guca2b, Rsad2, Gm1110, Ddx60, Aqp9, Dynap, Cwc22, Stk32c, Defb3, Arc, Cfhr2,
5730420D15Rik, Ceacam1, Sprr2a2, 9530059O14Rik, Ceacam2, Neto2, T2, Rtp4, Or2aa1, Supt3, P4ha2, Vmn1r181, Treh, Lcn12, A630023P12Rik, Tssk3, Ralyl, Pth2, Gm15941, Mir1955, Dnase2b, Mir103-2, 4930590J08Rik, Resp18, Cpb1,
Klk1, Gabrr3, Usp51, Gm14812, Dpep3, Xaf1, Arsk, Cd6, Dhrs2, Glis1, Clvs2, Il17f, Fgf23, Gm9159, Rasd2, Abcb11, Guca1a, Arhgef26, Sp100, Aqp5, Alox15, Capza1b, Cxcl1, Iars1, Csf2,
Apol7d, Tsix, Or5m9, Gcgr, Or2v1, 4930483J18Rik, Or6d12, Nkx6-3, Syt16, Tex29, Chrng, Zfp804b, 4930438E09Rik, Or10v1, Htr2c, Nr5a1, H2-Oa, Cckbr, Gdf3, Fpr1, A230020J21Rik, Trpc5, Mog, Or5v1b, Klhl6,
Mlc1, Ifih1, Samd12, Lce3c, Rims4, Rp1, Gng13, H2-T10, Lce3e, Prss34, Cyp2w1, Phf11d, Caly, A630076J17Rik, Ugt3a1, Cd22, Rad51ap2, Eif4e1b, Gbp3, Pla2g4d, Gsg1l, Rptn, Parp9, Ppp1r27, Rho,
Traf1, Cyp7b1, Gpr55, Pepf, Hdac9, Nlrc5, Mx2, Nek5, 4933427I22Rik, Gm904, Daw1, Il12b, A330032B11Rik, Mir1929, Aqp2, Or5k1b, Rgs17, Vwc2, Zfp352, Mir196a-1, 1700123K08Rik, 4930479D17Rik, Mir1904, 4930433N12Rik, Abca17,
8030423F21Rik, Or5ae2, Ttll6, Snord85, Dbh, A630077J23Rik, Siah3, Pebp4, Klre1, Oprl1, Ghrh, E230025N22Rik, Or1o4, Snx31, Znrf4, Zdhhc22, Ahrr, Oas1b, Mcm9, Tfec, Gdap1l1, Klk1b26, E030018B13Rik, Cpa5, Smc1b,
Eif2ak2, Card11, 3930402G23Rik, H2-Eb2, Cebpe, Trim9, Cpn1, Gm6548, 9330175E14Rik, Apol8, Capn9, Sirpb1a, Acsm2, Fam227b, Slfn8, Dio2, Gm11545, Mrgprb3, Tmem132e, Cyp2f2, Sprr2f, Pdcd1, Stfa3, Samd9l, Pdk4,
Otx2, Vmn2r3, Defb2, Klrg1, Muc13, Or13a27, Zfp36l3, Nepn, Lime1, Sec14l3, Pomc, Il21r, Nppb, Hspb7, Gm11627, Igtp, Gpr151, Nlrp6, Spink7, Irgm1, Sebox, Hsh2d, Slc10a6, Slfn9, Tmem239,
Zic4, Scgb1b27, Or8s5, Rtl1, Nron, Rasl2-9, Zbp1, Gcm2, Bst2, Hsp90aa1, Ttc39b, Ces2f, Rpia, Irf7, Acsf2, Ngf, Zfp92, Gltpd2, 4732471J01Rik, Sirpb1b, Rrh, Actl6b, Klrb1f, Mir193b, Kif12,
Or2y8, Nkx2-5, Igf2bp1, Ascl1, Gpr143, Amelx, Lingo2, Apob, Prr19, Gbx2, Lin28b, Mir505, Gm11541, Hoxa4, Dmbt1, Prss33, Msantd5f9, Mep1a, Scgb1a1, Khdc1b, Dppa2, 4930465K10Rik, Uts2b, Lhcgr, Hyal5,
Moap1, Clnk, Rspo2, Mir192, Cbln4, Prlhr, Or12j5, Phox2a, Cyp19a1, Vmn2r30, Pax5, Ssxb14, Mir3092, Mir3095, Rgsl1, Tmem145, Syt6, Cyp2d26, Pramel1, 9330158H04Rik, Fbxo15, Gm16998, Ngp, 5530401A14Rik, Hrh3,
Mir5135, Rdh19, Zfp957, 1700011L22Rik, Mir701, Gabrb1, Dpysl4, Chit1, Slc14a1, Sh2d5, H2-M2, Ak4, Gm12250, Gbp7, S100a9, Hrk, Arg2, Cnga3, Il1b, Lce3f, Tnfrsf9, Parp14, Cacng5, Icos, Polr3g,
Cacng1, Leap2, H2-Q7, Kctd4, Ca4, Spta1, Apof, Gm3696, Gm20757, Siglece, Lonp2, Degs1l, Fam135b, Ercc4, Krtap13, Mir2137, Mir1970, Grm2, Liat1, Blk, Gstt4, Aim2, Rigi, Rmst, Ly6c2

Perturbed factor: Gtf2ird1 (DataSet_11_339)
